Gene set: BRD-K36363294_I-BET151_A375_24_h_1.11_um
Species: Homo sapiens
Database: Harmonizome dataset LINCS L1000 CMAP Signatures of Differentially Expressed Genes for Small Molecules
Set type: small molecule perturbation
Association: gene-small molecule associations by differential expression of gene following small molecule perturbation
Measurement: gene expression by L1000 assay

Increased expression (73):
- 1060P11.3
- ABCA1 (ATP binding cassette subfamily A member 1)
- AHNAK2 (AHNAK nucleoprotein 2)
- AK1 (adenylate kinase 1)
- AKR1B10 (aldo-keto reductase family 1 member B10)
- ALDH1A1 (aldehyde dehydrogenase 1 family member A1)
- BNIP3 (BCL2 interacting protein 3)
- BNIP3L (BCL2 interacting protein 3 like)
- BTG1 (BTG anti-proliferation factor 1)
- BTG2 (BTG anti-proliferation factor 2)
- C4BPA (complement component 4 binding protein alpha)
- CALCA (calcitonin related polypeptide alpha)
- CALM1 (calmodulin 1)
- CCDC85B (coiled-coil domain containing 85B)
- CCND2 (cyclin D2)
- CD24 (CD24 molecule)
- CKM (creatine kinase, M-type)
- COQ8A (coenzyme Q8A)
- CORO1A (coronin 1A)
- CXADR (CXADR cell adhesion molecule)
- DDX3Y (DEAD-box helicase 3 Y-linked)
- DUSP1 (dual specificity phosphatase 1)
- EFNB2 (ephrin B2)
- EPHX1 (epoxide hydrolase 1)
- ETV1 (ETS variant transcription factor 1)
- ETV5 (ETS variant transcription factor 5)
- EZR (ezrin)
- GADD45B (growth arrest and DNA damage inducible beta)
- GATA6 (GATA binding protein 6)
- GPNMB (glycoprotein nmb)
- GPX2 (glutathione peroxidase 2)
- H1-2 (H1.2 linker histone, cluster member)
- H2AC6 (H2A clustered histone 6)
- H2BC12 (H2B clustered histone 12)
- H2BC12L (H2B clustered histone 12 like)
- H2BC5 (H2B clustered histone 5)
- HEPH (hephaestin)
- IER5 (immediate early response 5)
- ISG20 (interferon stimulated exonuclease gene 20)
- JAG1 (jagged canonical Notch ligand 1)
- LBH (LBH regulator of Wnt signaling pathway)
- LCN2 (lipocalin 2)
- LGALS3 (galectin 3)
- MARCHF3 (membrane associated ring-CH-type finger 3)
- MB (myoglobin)
- MEF2C (myocyte enhancer factor 2C)
- MVP (major vault protein)
- NR4A2 (nuclear receptor subfamily 4 group A member 2)
- PBXIP1 (PBX homeobox interacting protein 1)
- PCDH9 (protocadherin 9)
- PLS1 (plastin 1)
- RPL37A (ribosomal protein L37a)
- RPS4Y1 (ribosomal protein S4 Y-linked 1)
- RRAD (RRAD, Ras related glycolysis inhibitor and calcium channel regulator)
- RUBCNL (rubicon like autophagy enhancer)
- SIK1 (salt inducible kinase 1)
- SSR4 (signal sequence receptor subunit 4)
- STAR (steroidogenic acute regulatory protein)
- STXBP1 (syntaxin binding protein 1)
- SUSD6 (sushi domain containing 6)
- TBL1X (transducin beta like 1 X-linked)
- TCF4 (transcription factor 4)
- TFF3 (trefoil factor 3)
- TSPAN8 (tetraspanin 8)
- TTN (titin)
- TUFT1 (tuftelin 1)
- TXNIP (thioredoxin interacting protein)
- TXNRD1 (thioredoxin reductase 1)
- UBE2S (ubiquitin conjugating enzyme E2 S)
- VAT1 (vesicle amine transport 1)
- VLDLR (very low density lipoprotein receptor)
- ZBTB35 (zinc finger and BTB domain containing 35)
- ZFP36 (ZFP36 zinc finger CCCH-type)

Decreased expression (65):
- SCGB1D2 (secretoglobin family 1D member 2)
- TPSAB1 (tryptase alpha/beta 1)
- COL4A2 (collagen type IV alpha 2 chain)
- IFITM3 (interferon induced transmembrane protein 3)
- LPAR1 (lysophosphatidic acid receptor 1)
- COL4A1 (collagen type IV alpha 1 chain)
- PSMB8 (proteasome 20S subunit beta 8)
- SLC5A6 (solute carrier family 5 member 6)
- GUCY1A1 (guanylate cyclase 1 soluble subunit alpha 1)
- CCNE2 (cyclin E2)
- CRIM1 (cysteine rich transmembrane BMP regulator 1)
- CLEC2B (C-type lectin domain family 2 member B)
- ANPEP (alanyl aminopeptidase, membrane)
- HIPK2 (homeodomain interacting protein kinase 2)
- COL6A1 (collagen type VI alpha 1 chain)
- XIST (X inactive specific transcript)
- FXYD5 (FXYD domain containing ion transport regulator 5)
- COL3A1 (collagen type III alpha 1 chain)
- CXCL14 (C-X-C motif chemokine ligand 14)
- TPBG (trophoblast glycoprotein)
- P3H2 (prolyl 3-hydroxylase 2)
- HSPB1 (heat shock protein family B (small) member 1)
- MYOF (myoferlin)
- DAXX (death domain associated protein)
- ZFP36L2 (ZFP36 like 2 zinc finger CCCH-type)
- PDHX (pyruvate dehydrogenase complex component X)
- ACAA1 (acetyl-CoA acyltransferase 1)
- ACTN1 (actinin alpha 1)
- TPSB2 (tryptase beta 2)
- SPR (sepiapterin reductase)
- CD74 (CD74 molecule)
- SLC1A1 (solute carrier family 1 member 1)
- HLA-DRB1 (major histocompatibility complex, class II, DR beta 1)
- MFAP2 (microfibril associated protein 2)
- IFITM2 (interferon induced transmembrane protein 2)
- PTX3 (pentraxin 3)
- HPGD (15-hydroxyprostaglandin dehydrogenase)
- SNX10 (sorting nexin 10)
- ACAA2 (acetyl-CoA acyltransferase 2)
- MT1E (metallothionein 1E)
- HLA-DPA1 (major histocompatibility complex, class II, DP alpha 1)
- MDFIC (MyoD family inhibitor domain containing)
- MOK (MOK protein kinase)
- HOXB2 (homeobox B2)
- HLA-DMA (major histocompatibility complex, class II, DM alpha)
- BST2 (bone marrow stromal cell antigen 2)
- IL17RB (interleukin 17 receptor B)
- MECOM (MDS1 and EVI1 complex locus)
- KRT18 (keratin 18)
- FSTL1 (follistatin like 1)
- POLE2 (DNA polymerase epsilon 2, accessory subunit)
- MXRA5 (matrix remodeling associated 5)
- MPPED2 (metallophosphoesterase domain containing 2)
- USP34 (ubiquitin specific peptidase 34)
- STC2 (stanniocalcin 2)
- POSTN (periostin)
- HOXB7 (homeobox B7)
- CALB1 (calbindin 1)
- N4BP2L2 (NEDD4 binding protein 2 like 2)
- PYCR1 (pyrroline-5-carboxylate reductase 1)
- ADCY1 (adenylate cyclase 1)
- FSD1 (fibronectin type III and SPRY domain containing 1)
- JADE2 (jade family PHD finger 2)
- IFITM1 (interferon induced transmembrane protein 1)
- PCOLCE (procollagen C-endopeptidase enhancer)
